# CPC014 A375 6H-hy-50878-10.0

Organism: Homo sapiens
Source: Enrichr library LINCS L1000 Chem Pert
Set type: genes differentially expressed after treatment with a drug or compound
Resource: https://clue.io/

Up-regulated or higher (43):
EPB41L3, FLNA, PPFIBP1, MYO10, INPP5D, ADIPOR2, FAM13B, FAM184A, COL4A3, ANKMY1, EBP, CRYZ, CTF1, CLN5, CAPN10, TRPM3, ATP2B1, CHRNG, CKB, GUCY1B2, HFE, EDA, ARHGAP33, COCH, GREM2,
CDK16, HACD3, PLEKHH3, GUCY1B1, FBXO41, AGL, AK2, DENR, DUSP22, FOXM1, COMT, STK10, KAT6A, GTF2H2B, BHLHE40, HBB, ATF2, AGO2

Down-regulated or lower (48):
- ABHD2 (abhydrolase domain containing 2, acylglycerol lipase)
- ADRB3 (adrenoceptor beta 3)
- AKAP13 (A-kinase anchoring protein 13)
- AURKA (aurora kinase A)
- BCLAF1 (BCL2 associated transcription factor 1)
- BID (BH3 interacting domain death agonist)
- C11orf71 (chromosome 11 open reading frame 71)
- C2 (complement C2)
- CAPN10 (calpain 10)
- CD58 (CD58 molecule)
- CEP104 (centrosomal protein 104)
- CEP68 (centrosomal protein 68)
- CHRNA4 (cholinergic receptor nicotinic alpha 4 subunit)
- DKFZP434A062 (uncharacterized LOC26102)
- DYNLL1 (dynein light chain LC8-type 1)
- EED (embryonic ectoderm development)
- ENSA (endosulfine alpha)
- FGA (fibrinogen alpha chain)
- FLAD1 (flavin adenine dinucleotide synthetase 1)
- GABRR2 (gamma-aminobutyric acid type A receptor subunit rho2)
- GP2 (glycoprotein 2)
- H2BC8 (H2B clustered histone 8)
- HLA-DMA (major histocompatibility complex, class II, DM alpha)
- HSPH1 (heat shock protein family H (Hsp110) member 1)
- IGHM (immunoglobulin heavy constant mu)
- KCTD12 (potassium channel tetramerization domain containing 12)
- LINC01565 (long independently transcribed non-coding RNA 1565)
- LLPH (LLP homolog, long-term synaptic facilitation factor)
- LPGAT1 (lysophosphatidylglycerol acyltransferase 1)
- MELK (maternal embryonic leucine zipper kinase)
- NOS3 (nitric oxide synthase 3)
- NRIP3 (nuclear receptor interacting protein 3)
- OR10J1 (olfactory receptor family 10 subfamily J member 1)
- PTPN1 (protein tyrosine phosphatase non-receptor type 1)
- RETREG2 (reticulophagy regulator family member 2)
- RFX5 (regulatory factor X5)
- ZNF586 (zinc finger protein 586)
- ZNF783 (zinc finger protein 783)
- ZNF787 (zinc finger protein 787)
- ZNF79 (zinc finger protein 79)
- ZNF862 (zinc finger protein 862)
- ZNHIT2 (zinc finger HIT-type containing 2)
- ZNHIT3 (zinc finger HIT-type containing 3)
- ZNHIT6 (zinc finger HIT-type containing 6)
- ZSCAN12 (zinc finger and SCAN domain containing 12)
- ZSCAN16 (zinc finger and SCAN domain containing 16)
- ZYX (zyxin)
- ZZEF1 (zinc finger ZZ-type and EF-hand domain containing 1)
